Silenced gene: DUSP14
Species: Homo sapiens
Database: CM4AI KOLF21J CRISPRi Gene Perturbation Atlas, Harmonizome

Up-regulated genes (239):
ACAD10, ACAN, ACP7, ADAM22, ADAMDEC1, ADAMTS15, ADD2, ADGRE5, ADHFE1, ADRA1A, AKR7A3, ANGEL1, ANGPTL3, ANGPTL5, APOC4, APOL1, APOL6, AQP8, ARID3B, ARR3, ATP13A5, ATP6V0D1, ATP6V0D2, AZGP1, B3GNT3,
BIRC5, C17orf58, C1orf94, C8B, C8G, CARNS1, CBY1, CCDC154, CCDC170, CCDC185, CCDC9B, CD163, CDCA8, CEP72, CFAP119, CFAP97D2, CFL2, CHRNA1, CIROZ, CLDN16, CLEC18C, CNTN6, COLEC10, CPO, CSNK2A3,
CTAGE1, CXCR4, DCSTAMP, DEGS2, DENND4B, DHRS7C, DIRAS2, DMTF1, DNAH8, DPRX, DRC1, EDN2, EEF1AKMT1, ELAVL4, ENDOU, ERVW-1, EXOG, EXT1, F11, F5, FAM168A, FAM221B, FAM222A, FAM227A, FAM228A,
FCAR, FCRLB, FGFBP1, FKBP6, FNDC9, GALP, GDPGP1, GH2, GREM1, GRID2IP, GUCY1A2, H2AC1, HGD, HMOX1, HTR6, IER5L, IL18R1, IL1A, IL1R1, IRX1, IRX3, IRX5, ISCA1, ISM2, KCNJ16,
KCNK15, KCNRG, KIF2C, KLHL30, KLK14, KY, LAMP5, LEMD1, LIPF, LMOD2, LMTK2, LRIT1, LTB4R2, LURAP1L, LY96, MAMLD1, MAN2A2, MAP1LC3C, MEOX1, MILR1, MIOX, MISFA, MLIP, MMP20, MORN5,
MPP4, MYO1G, NCBP1, NEUROD1, NKX2-2, NPC2, NPS, NRROS, NSG2, NT5DC4, NTRK2, NUP62CL, NUTM1, NUTM2F, NYAP2, NYX, OPRL1, OPTC, OR2A5, OR2A7, OR51M1, OR52N4, OR7D2, OTOS, P2RY2,
PCDHB9, PDE1B, PITX2, PNMA6F, PNMA8C, POLK, PON2, POPDC2, POSTN, PRH2, PRICKLE4, PRPSAP1, PRR18, PRR22, PRSS38, PRSS48, PSG6, PTCRA, PTGER1, PTH2, RALGAPA1, RBBP8NL, RBP4, RECQL, RFX3,
RHOJ, RP2, RRAGA, RTP4, S100A1, S100G, SAMD7, SCN10A, SEC22B, SEL1L2, SIRPB2, SLC22A9, SLC5A7, SLC6A13, SLC9A3, SLCO1B1, SMIM22, SMIM43, SPDYE21, SPDYE2B, SPDYE6, SPEGNB, SPOCK2, SPP2, STK10,
STON1, STRADA, STX1A, STXBP5L, SYT15, TAS2R19, TBATA, TBC1D26, TBC1D3I, TDO2, TEX13C, TM4SF1, TMC3, TMEM121B, TMEM225B, TMEM79, TMIGD1, TOPBP1, TPPP2, TRIM55, TSGA13, TSPAN1, TSPAN16, TSPYL6, TTLL6,
VKORC1, VLDLR, VWA3B, WFDC11, WNT9B, ZAR1, ZDHHC1, ZFP14, ZNF133, ZNF441, ZNF462, ZNF503, ZNF648, ZNF77
